Organism: Homo sapiens
Source: Harmonizome dataset LINCS L1000 CMAP CRISPR Knockout Consensus Signatures
Set type: gene perturbation
Association: gene-gene associations by differential expression of gene A following perturbation of gene B
Measurement: gene expression by L1000 assay

Increased expression (250):
CA2, CRABP2, PEG3, POSTN, GABRP, CDC20, ADH1B, PEG10, TIMM22, AKAP12, THBS2, SERPINB2, NCOA3, DHRS2, SNAI2, MT1E, ANPEP, IFI27, MCOLN1, MFAP5, CXCL12, ISG15, FKBP1B, SLC38A1, PTGER4,
FABP4, CSTA, COG7, TMEM45A, KRT19, GRAMD2B, MDK, TNFSF10, EIF5A, IFI16, TAX1BP3, RGS4, ZNF91, THBS1, STC2, KRT14, GAS1, ASS1, PROM1, KLF10, DEFB1, SLC6A14, PHLDA1, GPR137B, IFI44,
CITED2, IFIT1, TPBG, ARMCX1, DUSP5, DENND1B, RNF167, CRABP1, DSE, SNX7, SLC16A1, SOX11, GADD45A, BBX, AMIGO2, BLNK, EMX2, RASGRP1, SST, VTCN1, LY96, CEBPG, PSCA, FZD2, CCN3,
ARHGEF12, AK4, SUPV3L1, HSD17B2, SLC2A10, POLDIP2, CAMK2N1, SFRP1, SGCE, RYBP, POLR2D, MAGOH, GPNMB, SLC25A24, MAP1LC3B, WASL, MT1F, WT1, CHEK2, TMT1A, LYZ, C1QA, MT1G, IL32, LOXL2,
SMPDL3A, RAB9A, DCN, PITX3, ACP5, EMP1, CD52, PLK2, LGALS3, TUBB2A, ALB, ZBTB10, BEX4, IFITM3, PMAIP1, EGFL6, CYP27B1, XIC, OXTR, ADAMTS5, HSPH1, OAT, CLDN8, ASAP2, ALDH7A1,
POU2AF1, CD74, MXI1, KRT17, RSAD2, SOWAHC, ADM, CXCL8, NT5E, GYPC, MIR22HG, MT1HL1, H1-0, HNMT, SDC4, PIGP, MX2, SMURF2, RND3, DKK1, SERPINA5, ISLR, HMOX1, CIB1, PLAGL1,
LGALS13, YIPF5, KMO, DERL2, IQGAP2, ADH1C, TNFAIP3, ZNF43, VILL, MT1X, CLDN7, SIX2, H2BC5, GSTK1, CKS1B, CLTB, SLC6A8, IL1B, SNAPC1, MME, ADIPOQ, IFI44L, PRKAR2B, SHC1, CCL20,
STK10, WTAP, PAN2, PIK3CD, FXYD3, VCAM1, ISG20, BST2, IFIT3, AOX1, WASF1, GDPD3, GLS, MICB, OASL, MMP2, DUSP11, BEX3, SINHCAF, FADS3, MAMLD1, IFI6, CD36, TFPI2, CMAHP,
MT2A, IRF9, CTSS, TNIP1, BUD31, TXLNA, LOX, C1orf54, PLEKHM1, UPP1, UROD, MT1H, MS4A1, DDIT3, HPGD, IFIT5, MX1, RUNX3, FEZ1, CDR2, HSPB1, IL10RA, DERL1, XYLT1, ELF4,
H2BC12, XAF1, STX8, ID2, TFPI, SGK1, CEL, SIX1, LIMA1, KLK5, RECK, ETFB, CCL8, HLA-DRB1, NPEPL1, TBC1D9, PNMA1, ROPN1B, HLA-DQA1, TMEM176B, FOXD1, CHST15, G0S2, CPM, KRT7

Decreased expression (249):
MAP7, RPS4Y1, CD320, AGR2, CXADR, GAPDH, CNPY3, EIF1AY, NEBL, ZBTB18, KDM5D, MAP3K5, TCIM, DPYSL3, FASN, H2AZ2, ABCC4, CEACAM6, MTARC1, ALDH3A2, CSGALNACT1, GALNT7, FGFR3, PTPRD, SFTPB,
RGS5, PPP3CA, TFF3, LIMCH1, TJP2, ANOS1, LRP4, LCN2, SFTPA2, SORD, SERPINI1, ID1, ATP8A1, MMP12, EPHB2, MYH11, LMO3, TPSAB1, SLC1A1, PGD, RNF43, MLPH, TESC, TALDO1, ALDH2,
SFTPC, AFF1, ELOVL5, NME4, POLG2, SVIL, CELSR1, SIRT3, BCLAF1, LGR5, BRCA1, CLU, CENPE, CACNA2D2, NQO2, GNAI1, MBD1, ACSL5, MTUS1, SFTPD, SLC27A2, PKP4, NTS, AMACR, DHCR24,
BGN, MSRB1, NAV2, SYBU, HNRNPA3, RRS1, TSPAN8, PLS3, NKX2-1, TMEM87A, FAM13A, LRIG1, GGCT, DOCK9, SYNE2, RAB25, STAT3, ST18, TBC1D4, APOLD1, JPT2, ACP3, SELENOW, SEMA4D, L1TD1,
GJA1, CLNS1A, MCCC2, SLCO1B3, YBX3, ALDH1A1, NOX1, MET, PRG2, FOXA2, UNC13B, NOTCH3, HOMER2, NINJ2, VLDLR, DES, NFE2L3, CEACAM5, PTGDS, SRSF4, PAK1, SERINC5, TG, SOX9, MALL,
POLR2L, MAP2K6, ADGRF5, CST1, AQP1, MARCKSL1, PEX6, LUC7L3, TACC2, PCCA, ICA1, KCNJ15, COL18A1, TPI1, GPX2, PTK2, PRKDC, CRISP3, RAPGEF5, FERMT1, GPM6A, SNAP25, C4BPA, CLC, CACNA1D,
RNASE2, CHKB, VWA1, IMPA2, LIG1, NELL2, DDR2, ALDH3A1, JADE1, AKR1B1, CYP2B6, CHRM3, ARHGEF10, CHN2, DYNC1H1, HSD17B4, LEF1, DEGS1, RALB, ALDOC, NVL, RAPSN, IVD, ID4, PDE4D,
SNX1, TBX3, MAOA, ELF3, CYP39A1, PTP4A2, SPG11, GCA, ERG, EPN2, AQP4, ECPAS, IQGAP1, IGFBP3, RCBTB2, EIF2AK2, NUDT4, HSPB8, SH3BP4, BPHL, PKIA, DDAH1, ATP2A2, EPHX1, BRD3,
PCSK1, DGKD, TSPAN12, SCD, RBPMS, CYP4F3, BMX, MLLT3, ERBB2, DACH1, CST7, S100A7, AAMDC, WWC3, DSG1, TMC6, CAVIN2, WNK1, CCNF, FLOT1, CALCA, QDPR, OVGP1, MSLN, HNRNPH3,
NUDT9, AGTPBP1, WDR7, PTPRZ1, DDX11, FARP1, DHCR7, SYNGR2, HMGB3, CELP, PMEPA1, WIF1, DPY19L1, ERBB3, EIF3E, KAT7, PLCB3, ENO2, SLC5A6, SUV39H1, ALOX5, PTCH1, RSAD1, PEBP1

Gene set: LRRK1
leucine-rich repeat kinase 1.  (NCBI Entrez Gene Database, 79705)
Link: https://ncbi.nlm.nih.gov/gene/79705
